Gene list: Optimized Chemical-Genetic Cell-Specific Labeling GSE136638 1
Species: Homo sapiens
Database: Enrichr library RNAseq Automatic GEO Signatures Human
Study: GSE136638
Set type: genes differentially expressed between conditions of a GEO RNA-seq study

Up-regulated or higher (250):
RPS3A, SNRPC, OAZ1, ATP5MC3, EIF4A1P10, EEF1A1P5, TIMM17B, PSMB4, RPL29, RPL3, C1QBP, RPL13, RPL7, RPS21, TBCA, EIF4A1, TRMT112, RPA3, VDAC3, SNRPB, COX6B1, COX7C, RPL11, NDUFA13, RPS8,
H3C1, AKR1A1, PGK1P2, RPL18A, EEF1B2, MTRNR2L11, CTD-2061E19.1, RPL3P2, RP11-305L7.5, RPL26, RPL27, RIMBP3C, RP11-538P18.1, RANBP1, RPL8, RPS15AP25, RPS4X, MYL6, EEF1B2P2, RPS2, RPL6, JTB, RP11-388B24.4, GSTP1, TUBA1B,
COXFA4, RACK1, AC009413.2, NDUFB9, RPS23P7, PFDN5, UBB, RPS23, PHB2, EEF1A1P10, RP11-204K16.1, UQCRQ, RPS4XP6, RPL17, MTRNR2L1, NDUFB1, H2BC15, RHOA, SNRPG, RPS12, EEF1A1P12, PPEF2, RPL5, SNRPD2, RPS3AP22,
EIF3I, POTEJ, RPL32, GPX4, COX7A2, AF131215.1, RPL19, ASNS, RPL13A, RPL27A, SERF2, AC068137.13, ENO1, UBBP4, RPLP0, PRDX2, HAX1, RPL7A, EEF1G, RPL35, PSMB3, EIF3L, RPL4P3, RPS18, RPL30,
ATP6V0B, RPL24P4, TPT1, COX8A, NME2, RPL31, PKM, ROMO1, RPS27, CHCHD2, FAU, NDUFS5, NRSN1, PPIA, MTRNR2L8, ATP5F1B, H4C3, RPL38, RPL4P4, RPL23, TPI1, SF3B6, COX7A2L, RP3-486I3.4, DYNLL1,
RPL9, RPL36, COX7B, COX4I1, FTL, TMSB10, TOMM6, ATP5MC2, RP11-543E8.2, RPS13, ALDOA, PSMB7, RP11-214N15.5, PARK7, TUBA4A, PSMB1, RPL4, RPS3, PPIAP22, RPL34, ATP5PD, EIF3M, ATP5MK, RPL10, PRDX1,
PTCH2, SF3B5, RPS14, SSR4, COX6A1, NAA38, RPS17, TXN, NME1, NDUFC2, PHB1, RPS6, PPIB, PFN1, SSR2, UQCRH, UQCR10, RP11-28P17.3, NDUFB8, RPS19, RPL18, H2AZ1, RPS4XP17, SLC25A5, RPS4XP21,
RPL12, GAPDH, NOP10, NDUFA1, RP11-296A18.5, RPL24, RPSA, RPLP0P6, MDH1, MTRNR2L12, RPS26, TRIM34, RP11-343B5.1, RPL37, RPS10, IMPDH2, SOD1, RPS15AP9, PLLP, YBX1, ANXA2, EEF1A1, RPS9, ATP5MF, EIF3K,
HINT1, RPS25, PGK1, RPS5, TUBA1A, RPL35A, RP11-147K6.2, VIM, RPL15, NHP2, RPS7, PLCG2, RP11-697N18.1, RPL41, AC006445.6, RPS24, RPL37A, BTF3, RPL10A, GPX1, RPS11, ELOB, RPL21, ATP5F1C, EIF3EP1,
PSMA4, RP4-803A2.1, DAD1, GAPDHP44, GABARAP, AHCY, PSMA6, RPL39, CFL1, RPL23A, MTRNR2L6, NT5C3B, RPL9P8, RPS2P5, RPS15A, ATP5MG, UBL5, RPS20, RPS27A, EIF3H, UBA52, PSMA2, ATP5PO, RPL10L, MTRNR2L10

Down-regulated or lower (249):
RP11-111M22.2, RPS6KL1, NUP210, KIF1A, KMT2A, IGF2R, PPARA, TENM3, PPP1R15B, TGOLN2, ZNF526, C5orf24, ZFYVE26, ZNF551, ADNP, GCC1, ZBED4, CELSR2, URB2, TRIM56, RBM12B, CEP164, POLR2A, WASH5P, MAML1,
GSE1, SUGP2, ARL17A, UBR4, EXTL3, NBPF1, SMCR8, TMEM140, KIAA1671, BRPF3, ZNF324B, UBN1, NBPF12, ZBTB40, ZBTB43, HTT, KHNYN, GPRIN1, KLHL18, POMK, ZKSCAN2, TCEANC2, SOCS7, AFAP1, LDLR,
COA7, COL4A2, NUP62, ZSCAN20, LENG8, DYNLT2, KIF3B, DSTYK, IBA57, MAP3K9, ZBED1, ZNF37BP, HECTD4, PPP1R26, ADCY1, SELENON, TBC1D2B, UNC5B, AKAP13, CHD8, SEC16A, ABL2, MDN1, ATXN1L, BLTP3A,
AP5B1, CSPG4P12, NSD1, FAM168B, UTP14C, MT-CYB, TADA2B, ZBTB8B, HSD17B1, UBE2O, POGK, COG8, TBC1D16, HEMK1, ZNF629, SLC7A1, ZNF594, ZHX3, ZNF70, RBSN, ABCA3, PRRC2A, BSN, HOXA13, STARD9,
ZNF620, ANKRD9, CDK12, KBTBD6, BSDC1, DDI2, MAVS, ANKRD11, MT-CO1, ARL10, SMYD4, NDST1, ZNF714, MT-ND5, DNASE1, STX16, DCP1A, HOXD11, ADCY6, ZNF324, CYREN, C15orf40, FBXO31, DCTN5, RP11-438J1.1,
SLC23A2, SZT2, ZNF142, ZNF589, AC240274.1, LINC02693, NEU3, DIDO1, PLAGL2, URGCP, ZSCAN25, GTF3C4, MAFG, POLR1A, HIC2, LUZP1, ICE1, ZNF778, JRK, EXOC8, MECP2, PRKDC, URB1, LTB4R2, ZNF445,
AMOTL1, MCL1, ZNF555, PPAN, TSPYL4, ISG20L2, EVC, RUNDC1, ZNF322, CLUHP3, AMER1, CEP250, RAB11FIP1, GPATCH8, DUXAP9, FOXK1, PEX26, ZNF431, ZNF621, ZNF785, BCOR, TICRR, NCR3LG1, ZNF587, SPEN,
RP11-315D16.2, CELSR3, CBX2, BRPF1, PDPR, SPTB, REL, TPTEP1, ZNF12, MAP1A, ZNF37A, IGF2BP1, HIF1AN, MIDEAS, GNE, ZNF417, ZBTB5, GPAT4, SAMD4B, SON, ZNF318, MAT2A, ZKSCAN8, LAMC1, ZNF507,
STAG3L3, ZNF398, TECPR2, PRR14L, PRRC2B, MYO1D, TRIM52, ZNF862, UTP25, CLN8, RTL10, ZNF430, MYRF, KAT6A, RBFOX2, DUSP18, ANKS1A, TCAF1, SH3PXD2B, NR2C2, NUMA1, ZNF789, RPL32P3, ZNF397, XRCC2,
ZNF646, ZNF791, SDE2, SCUBE3, NRDE2, TUB, ZBTB39, ZNF275, IRS4, RNF213, ZSCAN29, ZNF106, KIAA0232, TRAM2, ZNF618, CSPG4P11, MTCL2, HOXD10, DSP, ZNF264, PPRC1, TRIM25, KMT2D, MLLT6
